BRD-A60245366_AS-601245_A549_24_h_3.33_um
Homo sapiens, Harmonizome dataset LINCS L1000 CMAP Signatures of Differentially Expressed Genes for Small Molecules

Set type: small molecule perturbation
Association: gene-small molecule associations by differential expression of gene following small molecule perturbation
Measurement: gene expression by L1000 assay

Increased expression (60):
- 1060P11.3
- ALOX5AP (arachidonate 5-lipoxygenase activating protein)
- AMIGO2 (adhesion molecule with Ig like domain 2)
- ATP6V0E2 (ATPase H+ transporting V0 subunit e2)
- CA12 (carbonic anhydrase 12)
- CCL2 (C-C motif chemokine ligand 2)
- CCL20 (C-C motif chemokine ligand 20)
- CDKN2A (cyclin dependent kinase inhibitor 2A)
- CHI3L1 (chitinase 3 like 1)
- CHST2 (carbohydrate sulfotransferase 2)
- CNN3 (calponin 3)
- CTSB (cathepsin B)
- CXCL10 (C-X-C motif chemokine ligand 10)
- CXCL13 (C-X-C motif chemokine ligand 13)
- ENO2 (enolase 2)
- GRIA2 (glutamate ionotropic receptor AMPA type subunit 2)
- IDO1 (indoleamine 2,3-dioxygenase 1)
- IGHD (immunoglobulin heavy constant delta)
- IGKC (immunoglobulin kappa constant)
- IKBKE (inhibitor of nuclear factor kappa B kinase subunit epsilon)
- KRT14 (keratin 14)
- KRT16 (keratin 16)
- KRT17 (keratin 17)
- KRT6A (keratin 6A)
- KRT6B (keratin 6B)
- MICALL1 (MICAL like 1)
- MINDY1 (MINDY lysine 48 deubiquitinase 1)
- NAMPT (nicotinamide phosphoribosyltransferase)
- NDRG2 (NDRG family member 2)
- NMU (neuromedin U)
- NR4A3 (nuclear receptor subfamily 4 group A member 3)
- NTS (neurotensin)
- NXT2 (nuclear transport factor 2 like export factor 2)
- OLFML2A (olfactomedin like 2A)
- PDZK1IP1 (PDZK1 interacting protein 1)
- PEA15 (proliferation and apoptosis adaptor protein 15)
- PGGHG (protein-glucosylgalactosylhydroxylysine glucosidase)
- PI3 (peptidase inhibitor 3)
- PLAUR (plasminogen activator, urokinase receptor)
- PTN (pleiotrophin)
- RAD23B (RAD23 nucleotide excision repair protein B)
- S100A2 (S100 calcium binding protein A2)
- S100A7 (S100 calcium binding protein A7)
- SDC2 (syndecan 2)
- SERPINB13 (serpin family B member 13)
- SERPINB3 (serpin family B member 3)
- SERPINB4 (serpin family B member 4)
- SFN (stratifin)
- SFTPB (surfactant protein B)
- SLC1A3 (solute carrier family 1 member 3)
- SOD2 (superoxide dismutase 2)
- SRC (SRC proto-oncogene, non-receptor tyrosine kinase)
- SSX1 (SSX family member 1)
- TBX3 (T-box transcription factor 3)
- TMEM158 (transmembrane protein 158)
- TNFAIP8 (TNF alpha induced protein 8)
- TNFRSF21 (TNF receptor superfamily member 21)
- TPD52L1 (TPD52 like 1)
- VEGFA (vascular endothelial growth factor A)
- YWHAE (tyrosine 3-monooxygenase/tryptophan 5-monooxygenase activation protein epsilon)

Decreased expression (68):
- SRPX (sushi repeat containing protein X-linked)
- CCN2 (cellular communication network factor 2)
- MYH11 (myosin heavy chain 11)
- TPBG (trophoblast glycoprotein)
- GNAQ (G protein subunit alpha q)
- COMP (cartilage oligomeric matrix protein)
- TOB1 (transducer of ERBB2, 1)
- MPO (myeloperoxidase)
- CD93 (CD93 molecule)
- MKNK2 (MAPK interacting serine/threonine kinase 2)
- KCTD12 (potassium channel tetramerization domain containing 12)
- THBD (thrombomodulin)
- DKK3 (dickkopf Wnt signaling pathway inhibitor 3)
- CAV1 (caveolin 1)
- HBB (hemoglobin subunit beta)
- DHCR24 (24-dehydrocholesterol reductase)
- LMO2 (LIM domain only 2)
- PCSK1N (proprotein convertase subtilisin/kexin type 1 inhibitor)
- C7 (complement C7)
- ACTA2 (actin alpha 2, smooth muscle)
- SPARC (secreted protein acidic and cysteine rich)
- DUSP3 (dual specificity phosphatase 3)
- ZBTB16 (zinc finger and BTB domain containing 16)
- MICAL2 (microtubule associated monooxygenase, calponin and LIM domain containing 2)
- ANXA3 (annexin A3)
- SCNN1A (sodium channel epithelial 1 subunit alpha)
- THBS1 (thrombospondin 1)
- NEBL (nebulette)
- ASRGL1 (asparaginase and isoaspartyl peptidase 1)
- PLN (phospholamban)
- SDC1 (syndecan 1)
- LAMB1 (laminin subunit beta 1)
- ERG (ETS transcription factor ERG)
- NFATC3 (nuclear factor of activated T cells 3)
- THBS4 (thrombospondin 4)
- CA2 (carbonic anhydrase 2)
- ID1 (inhibitor of DNA binding 1)
- ADD3 (adducin 3)
- TSPYL5 (TSPY like 5)
- CCND2 (cyclin D2)
- CDH3 (cadherin 3)
- ITM2A (integral membrane protein 2A)
- FGFR2 (fibroblast growth factor receptor 2)
- PXDN (peroxidasin)
- MFAP5 (microfibril associated protein 5)
- VCAN (versican)
- ARHGAP29 (Rho GTPase activating protein 29)
- IGFBP7 (insulin like growth factor binding protein 7)
- PAPSS2 (3'-phosphoadenosine 5'-phosphosulfate synthase 2)
- COL10A1 (collagen type X alpha 1 chain)
- INSR (insulin receptor)
- TNS1 (tensin 1)
- CAB39 (calcium binding protein 39)
- DCN (decorin)
- STK10 (serine/threonine kinase 10)
- ASPN (asporin)
- FLRT3 (fibronectin leucine rich transmembrane protein 3)
- SORL1 (sortilin related receptor 1)
- XPNPEP1 (X-prolyl aminopeptidase 1)
- CEACAM6 (CEA cell adhesion molecule 6)
- PLAGL1 (PLAG1 like zinc finger 1)
- STOM (stomatin)
- CTBP2 (C-terminal binding protein 2)
- S100P (S100 calcium binding protein P)
- BGN (biglycan)
- KRT19 (keratin 19)
- SERPINE2 (serpin family E member 2)
- ANKS1A (ankyrin repeat and sterile alpha motif domain containing 1A)
